# Genes Down-Regulated In Loxapine Treated STHdhQ111 Vs Control GSE129143

Organism: Mus musculus
Source: Enrichr library HDSigDB Mouse 2021
Set type: gene signatures collected for Huntington's disease research
Resource: https://www.hdinhd.org/

Genes (1252):
Aak1, Aatk, Abca2, Abca3, Abca9, Abcd1, Abhd14b, Abl1, Ablim1, Acacb, Acad12, Acadm, Acadsb, Acadvl, Acap3, Aco2, Acsl1, Acvr1b, Adam10, Adam15, Adam19, Adck2, Adcy9, Add1, Add3,
Adgra2, Adgra3, Adnp, Afap1, Aff1, Aff2, Agbl5, Ago1, Ago2, Ago4, Agpat3, Ahdc1, Ahi1, Ak3, Akap13, Akt2, Aldh3b1, Aldh5a1, Aldh6a1, Alkbh8, Alms1, Ambra1, Amer1, Amigo1, Amotl1,
Anapc5, Angpt1, Ank3, Ankrd35, Ankrd44, Ankrd46, Ankrd52, Ano6, Antxr1, Anxa6, Aoc3, Ap2a2, Ap2b1, Apc2, Apcdd1, Aph1b, Arb2a, Arhgap10, Arhgap19, Arhgap20, Arhgap28, Arhgap29, Arhgap31, Arhgap32, Arhgap35,
Arhgap42, Arhgef10, Arhgef11, Arhgef12, Arhgef17, Arhgef19, Arhgef28, Arhgef39, Arhgef40, Arid1a, Arid1b, Arid2, Arih1, Arl15, Armc10, Armcx2, Armh3, Arnt, Arpin, Arrb1, Arrdc4, Arsb, Arsg, Asah2, Asap2,
Asb1, Ash1l, Aspm, Asrgl1, Ate1, Atf7, Atf7ip, Atg14, Atg2a, Atl3, Atmin, Atoh8, Atp1b2, Atp2b4, Atp7a, Atp8b2, Atrnl1, Atxn1l, Atxn7l3b, B4galt6, Bace1, Bach1, Bag4, Bahcc1, Bahd1,
Baz2a, Bbs1, Bbs9, Bbx, Bcas3, Bckdk, Bcl2l11, Bcl2l13, Bcl9, Bcl9l, Bcor, Bcorl1, Bcr, Bicc1, Bicd2, Bicral, Birc6, Blmh, Bmf, Bmi1, Bmpr1a, Bnc2, Bphl, Bptf, Brpf3,
Bsdc1, Btbd1, Btbd2, Btbd3, Btbd7, C1qtnf1, C2cd2, C2cd3, Cab39l, Calm3, Camk1d, Camk2g, Camkk1, Camsap1, Cand1, Cand2, Capn1, Capn2, Capn5, Card6, Carf, Cask, Caskin2, Castor1, Castor2,
Cbfa2t2, Cblb, Cbx2, Cbx5, Cbx6, Ccdc181, Ccdc50, Ccdc85c, Ccnj, Ccny, Ccser1, Cd99l2, Cdan1, Cdc42bpa, Cdc42ep1, Cdh17, Cdk12, Cdk14, Cdk19, Cdk2ap1rt, Cdk5rap2, Cdkl5, Cdkn1b, Cdkn2d, Cdon,
Cep104, Cep170, Cep350, Cep68, Cep97, Cerk, Cfap97, Cfhr4, Cggbp1, Chd3, Chd6, Chd8, Chd9, Chp1, Chtf8, Cirbp, Ckap5, Clec16a, Clip1, Clybl, Cmbl, Cnot1, Coa5, Coa8, Coil,
Col3a1, Col6a1, Colec12, Copg2, Coq8a, Cpd, Cpt1a, Cpt2, Crat, Crbn, Creb1, Creb3l1, Creb3l2, Crebrf, Crkl, Crot, Crtc1, Cry2, Crybg1, Cryz, Csad, Csgalnact1, Csnk1d, Csrnp2, Csrp1,
Csrp2, Ctc1, Ctcf, Ctdsp1, Ctdsp2, Ctdspl, Ctif, Ctnnal1, Ctnnbip1, Ctnnd1, Ctps2, Ctxn1, Cux1, Cxxc5, Cyfip1, Cyp26b1, Dab2, Dab2ip, Dbn1, Dcaf17, Dcaf5, Dcaf7, Dclk1, Dctn1, Dctn4,
Ddi2, Ddx6, Decr1, Decr2, Def8, Dennd1a, Dennd2a, Dennd4c, Dennd5a, Dennd5b, Depdc5, Dffa, Dgkz, Dhx30, Dicer1, Dip2a, Dip2b, Dipk1a, Dixdc1, Dlg4, Dlg5, Dlx1, Dlx2, Dnajb14, Dnajc14,
Dnajc28, Dnm1, Dnmbp, Dock1, Dock7, Dock9, Dop1a, Dpp8, Dpy19l3, Dsp, Dstyk, Dusp11, Dync2h1, Dync2li1, Dyrk2, Ebf1, Ecpas, Eef1a1, Eef2, Eef2k, Ehd2, Ehd3, Ehmt2, Eif4b, Eif4ebp2,
Eif4g2, Elac1, Elf4, Emb, Eml4, Eml6, Enox2, Ep300, Ep400, Epb41, Epb41l1, Ephb3, Ephb4, Ephb6, Epn2, Epn3, Erbin, Erc1, Evc, Evi5l, Exoc2, Exoc3, Exoc4, Exoc6b, Exoc7,
Ext2, Ezh1, F8, Faap100, Fam117b, Fam120a, Fam120c, Fam168a, Fam168b, Fam20b, Fam234a, Fam53b, Fam53c, Fam76a, Fanci, Farp2, Faxc, Fbh1, Fbxl18, Fbxl20, Fbxo10, Fbxo21, Fbxo3, Fbxo31, Fbxo32,
Fech, Fem1a, Fgd1, Fgd4, Fhod1, Fkbp15, Flii, Flot1, Flot2, Fmnl2, Fmnl3, Fnbp1l, Foxc1, Foxk1, Foxo1, Foxo4, Fryl, Furin, Fut10, Fzd1, Fzd2, Fzd4, Gab1, Gabpb2, Gal3st1,
Galnt1, Gamt, Ganc, Gapvd1, Gas1, Gatad2b, Gcc1, Gcc2, Gdi1, Gli2, Gli3, Glis2, Glod4, Glrx, Glt8d2, Glud1, Glyr1, Gmcl1, Gna13, Gnai2, Gnao1, Gnb1, Gng7, Gnpat, Gosr1,
Gpalpp1, Gpam, Gpc2, Gpd1l, Gpr161, Gprc5c, Gpsm1, Gpsm2, Greb1l, Gsk3b, Gstm2, Gstm7, Gtf2i, Gtf3c1, Gtf3c4, Gtpbp1, Gulp1, Gzf1, H2ax, Hacd4, Hadh, Hadha, Hadhb, Hbp1, Hcfc1,
Hdac11, Hdac6, Hdac8, Hdgfl3, Heatr5b, Hectd3, Hectd4, Heg1, Helz, Hif1an, Hip1, Hipk1, Hipk2, Hipk3, Hivep1, Hlcs, Hlx, Hmbox1, Hmgxb4, Hnrnpr, Hopx, Hs2st1, Htt, Huwe1, Ica1l,
Ids, Ift122, Ift140, Ift172, Ift70a2, Igf2bp3, Il6st, Ilf3, Inpp5f, Invs, Ip6k1, Ipo9, Ipp, Iqce, Irs1, Isca1, Itpkb, Itpr3, Itprid2, Ivd, Jade2, Jak2, Jarid2, Kalrn, Kank1,
Kank2, Kat2b, Kat6a, Kat6b, Katnal1, Kctd17, Kctd20, Kdm2a, Kdm2b, Kdm3b, Kdm4c, Kdm5b, Kdm5c, Kdm6a, Kdm6b, Kdm7a, Kidins220, Kif13a, Kif13b, Kif14, Kif16b, Kif1b, Kif21b, Kif3b, Kif3c,
Kif9, Kifap3, Kifbp, Kiz, Klc4, Klf11, Klf3, Klf7, Klhdc10, Klhl11, Klhl18, Klhl5, Kmt2c, Kmt2e, Knstrn, Kntc1, Kpna6, Kremen1, Kxd1, Kyat1, L3mbtl3, Lancl2, Lasp1, Lcor, Lgr4,
Lig3, Limch1, Limd1, Lingo3, Lix1l, Lmln, Lmnb1, Lnpep, Lonp2, Lpar4, Lrba, Lrp1, Lrp4, Lrp6, Lrrc41, Lrrc56, Lrrc61, Lrrcc1, Lrrk1, Lrrk2, Lrsam1, Ltn1, Luzp1, Lynx1, Lysmd1,
Lzts3, Macf1, Macrod1, Macroh2a2, Madd, Magee1, Maml3, Man1a2, Man1b1, Man2a2, Map1a, Map2k4, Map3k12, Map3k3, Map3k7, Map4k4, Mapk14, Mapk3, Mapk8ip1, Mapkap1, Mapre2, Mapre3, Marchf2, Marchf3, Marcks,
Mark2, Mb21d2, Mbd5, Mbnl3, Mbtps1, Mccc2, Mcm9, Mdc1, Mdp1, Meak7, Mecp2, Med14, Med16, Med22, Med25, Megf8, Megf9, Meis1, Mex3a, Mex3b, Mfsd8, Mgat3, Mgat4a, Mgrn1, Mgst3,
Mid1, Mid2, Mideas, Midn, Mims1, Mindy2, Mindy4, Mlec, Mlxip, Mmp15, Mms19, Mob3b, Mospd3, Mpdz, Mpnd, Mpp2, Mpst, Mpv17l, Mras, Mrnip, Mrrf, Mrtfa, Mrtfb, Msh2, Msi2,
Msl1, Msl2, Msrb3, Mtcl2, Mtmr1, Mtmr12, Mtmr14, Mtmr3, Mtmr4, Mtmr9, Mtor, Mtr, Mturn, Mvb12b, Mxd4, Mycbp2, Mylip, Myo18a, Myo6, Mzf1, N4bp1, Nacc1, Nacc2, Nadk2, Natd1,
Nav1, Nbea, Ncapd2, Ncbp3, Ncoa1, Ncoa2, Ncoa3, Ncoa6, Ncor1, Ncor2, Ndrg3, Ndst1, Ndufaf3, Ndufs1, Nedd4, Nek4, Nek6, Nek7, Nek9, Neurl4, Nf2, Nfatc3, Nfia, Nfic, Nfix,
Nfs1, Ngly1, Nhsl2, Nicn1, Nin, Nipal3, Nipbl, Nipsnap2, Nisch, Nme5, Nnt, Notch1, Notch2, Nphp1, Nr2c2, Nrbp1, Nrip1, Nrp1, Nsd1, Nsd2, Nsd3, Nsun3, Nudt4, Numa1, Nup205,
Nxn, Nxt2, Nynrin, Ocrl, Ogfod1, Oma1, Orai2, Orai3, Osbpl1a, Otud7b, Oxct1, Oxr1, Oxsm, Pacs1, Pacs2, Pafah1b1, Pafah2, Pak1, Palm, Papss1, Pard3, Pard3b, Parva, Patj, Pax9,
Pbrm1, Pbx1, Pbx3, Pcbp4, Pcdhgc3, Pcgf2, Pcif1, Pcm1, Pcyt1a, Pde6d, Pde7a, Pdik1l, Pdk2, Pdp1, Pdpk1, Pdpr, Peg10, Pfkm, Pgap6, Pggt1b, Pgm2l1, Phactr2, Phc1, Phc3, Phf19,
Phf21a, Phf8, Phka2, Phkb, Phlpp1, Phyh, Pi4ka, Pias1, Pias3, Piezo2, Pigq, Pik3c2a, Pik3c3, Pik3ip1, Pik3r2, Pik3r3, Pink1, Pip4p2, Pip5k1c, Pja2, Pkd1, Pkn1, Plag1, Plcb3, Plcd1,
Plcl1, Plec, Plekha2, Plekha8, Plekhg1, Plekhg4, Plekhg5, Plscr3, Plscr4, Plxna3, Plxnb2, Plxnd1, Pnkd, Pnrc2, Poc1b, Pogz, Pola1, Polr2a, Polr2m, Polr3gl, Pou2f1, Pou6f1, Ppip5k1, Ppl, Ppp1r13b,
Ppp1r21, Ppp1r26, Ppp1r9b, Ppp2r3a, Ppp2r5a, Ppp2r5d, Ppp3ca, Ppp4r1, Ppp6r2, Ppp6r3, Pptc7, Prdm2, Prdx2, Prelp, Prkacb, Prkd3, Prkra, Prox2, Prpf8, Prps2, Prr11, Prr12, Prr14l, Prrc2a, Prrc2b,
Prrx1, Prtg, Psd3, Pskh1, Psme4, Ptar1, Ptch1, Ptgfr, Ptgfrn, Ptk2, Ptpdc1, Ptpn11, Ptpn14, Ptpra, Pum1, Pxmp4, Pxn, Pygb, Pygo1, R3hdm2, Rab11fip2, Rab11fip4, Rab11fip5, Rab14, Rab32,
Rab3d, Rab3gap1, Rab3il1, Rab43, Rab5b, Rabgap1, Rad54l2, Raf1, Ralgapa1, Ralgapa2, Ralgapb, Ralgds, Ranbp6, Rap2a, Rap2b, Rapgef1, Rapgef6, Rara, Rassf3, Rbfox2, Rbl1, Rbl2, Rbm15b, Rbm41, Rbms2,
Rbms3, Rbsn, Rcan3, Rcor1, Rdx, Reep3, Rell1, Rere, Rfng, Rgl3, Rgma, Rgs12, Rhot1, Rhou, Ric1, Rin3, Rmnd5a, Rnf122, Rnf144b, Rnf145, Rnf214, Rnf216, Rpap1, Rpgrip1l, Rprd2,
Rps6ka5, Rsrc1, Rubcn, Rxra, S100pbp, Sall2, Samd14, Sbf1, Sbf2, Sbk1, Scaf8, Scaper, Sccpdh, Scrn3, Sdha, Sec14l1, Sec16a, Sec22c, Secisbp2l, Selenon, Selenop, Sema3f, Senp1, Senp7, Septin11,
Septin6, Septin8, Serhl, Sertad2, Sertad4, Sesn1, Sesn3, Setd1b, Setd5, Setd7, Sfmbt1, Sfmbt2, Sft2d2, Sgpp1, Sgsm2, Sh2d3c, Sh3bgrl, Sh3bp5, Sh3d19, Sh3pxd2a, Sh3pxd2b, Sh3rf1, Shoc2, Shroom3, Sidt2,
Sik2, Sik3, Sin3a, Sipa1l1, Six1, Six4, Ski, Skida1, Slain2, Slc12a6, Slc16a4, Slc25a12, Slc25a16, Slc30a1, Slc9a6, Slc9a9, Slmap, Smad3, Smad4, Smad5, Smarca1, Smarca2, Smarca4, Smarcc1, Smarcc2,
Smarcd1, Smarcd2, Smg6, Smo, Smpd3, Sned1, Snn, Snrk, Sntb2, Snx27, Snx29, Snx33, Sorbs1, Sorbs3, Sorl1, Sort1, Sos1, Sos2, Sox12, Sox4, Sox5, Sp1, Spacdr, Spast, Specc1l,
Spg11, Spidr, Spin1, Spire1, Spon2, Sptan1, Srcap, Srgap2, Srp68, Srr, Ssbp2, Ssbp3, Ssh1, Sspn, St3gal2, St3gal3, St3gal4, St3gal5, St8sia2, Stag1, Stambp, Stat5a, Stat5b, Stau1, Stau2,
Stim1, Stk24, Stk3, Stk36, Ston1, Stradb, Strn, Stx17, Stx2, Suclg2, Sufu, Sympk, Syne1, Syne3, Synpo, Synrg, Tab2, Taf6, Tanc1, Taok2, Tbc1d14, Tbc1d16, Tbc1d32, Tbc1d4, Tbc1d5,
Tbc1d9b, Tbcd, Tbck, Tbl1xr1, Tbx18, Tcaf1, Tceanc, Tcf12, Tcf19, Tcf7l1, Tctn2, Tead2, Tef, Tent5b, Tep1, Tet1, Tet3, Tfcp2, Tfdp2, Tgfbi, Tgfbrap1, Thra, Thsd7a, Ticam1, Timp2,
Tle3, Tle4, Tle5, Tln1, Tln2, Tmcc2, Tmem127, Tmem131l, Tmem164, Tmem231, Tmem44, Tmem63a, Tmem64, Tmem94, Tmpo, Tnks, Tnks2, Tnrc18, Tnrc6b, Tnrc6c, Top2b, Trak1, Tram2, Trap1, Trappc10,
Trerf1, Trib1, Trim2, Trim24, Trim28, Trim37, Trio, Trip11, Triqk, Trmt2b, Trpc4ap, Trps1, Tsc2, Tshz1, Tspan17, Tspyl1, Tspyl4, Ttbk2, Ttc28, Ttc3, Ttc7b, Ttc8, Ttl, Ttyh2, Ttyh3,
Tubgcp2, Tulp3, Tut4, Tut7, Txnip, Uba1, Ube2h, Ube2o, Ube3b, Ube4b, Ubr1, Ubr5, Ubr7, Ubtd2, Ubtf, Ulk1, Ulk2, Unc119b, Uprt, Uqcc3, Usf3, Usp11, Usp21, Usp22, Usp3,
Usp40, Usp46, Ust, Vangl1, Vdr, Vezt, Vmac, Vps13b, Vps13c, Vps13d, Vps26b, Vps35l, Vps41, Vps4a, Vps8, Vwa8, Wasf1, Wasf2, Wbp1, Wbp1l, Wdfy2, Wdfy3, Wdr13, Wdr19, Wdr35,
Wdr48, Wdr7, Wdr82, Wdtc1, Wipf1, Wipf2, Wnk1, Wnk4, Wrn, Xiap, Xpc, Xpo7, Xpr1, Xtbd1, Ybey, Ypel1, Zbtb12, Zbtb14, Zbtb33, Zbtb37, Zbtb39, Zbtb4, Zbtb5, Zbtb8a, Zc3h4,
Zc3h6, Zc3h7b, Zc3hav1l, Zcchc24, Zdhhc2, Zdhhc3, Zdhhc5, Zer1, Zfhx2, Zfp2, Zfp41, Zfp91, Zfpm2, Zfta, Zhx1, Zhx3, Zic4, Zkscan5, Zkscan8, Zmiz2, Zmym2, Zmym3, Zmym4, Zmynd11, Zscan21,
Zyg11b, Zzef1

Study: GSE129143
